Organism: Homo sapiens
Source: Harmonizome dataset NIBR DRUG-seq U2OS MoA Box Gene Expression Profiles
Set type: drug perturbation
Association: gene-drug perturbation associations by differential expression of gene following drug perturbation
Measurement: gene expression by RNA-seq

Increased expression (1):
PPP1R15A

Decreased expression (1):
- TRAPPC6A (trafficking protein particle complex subunit 6A)

Gene list: AA-39-BD24_10uM
Dose=10uM, 2-Aminoethoxydiphenylborate, Inositol Triphosphate IP3 Receptor Antagonists;Gap junction modulators targeting ITPR2, ITPR3, ITPR1 (Novartis, 1598)
Link: https://pubchem.ncbi.nlm.nih.gov/compound/1598
